Gene list: FAM213B
Species: Homo sapiens
Database: Enrichr library LINCS L1000 CRISPR KO Consensus Sigs
Set type: genes differentially expressed after knockdown, knockout, mutation or overexpression of the named gene
Resource: https://maayanlab.cloud/sigcom-lincs/#/Download

Up-regulated or higher (247):
ABAT ACKR3 ACTA2 ADGRL4 ADH1B ADIPOQ ADIRF AKAP12 AKR1C2 ALDH1A3 ANO1 ANXA6 APOLD1 ARFGEF2 ASAP1 ASPN ASXL2 ATF3 BAMBI BTG3 BTK C1S C3 C7 CARMIL1
CCN1 CCN2 CD200 CD34 CD36 CD53 CD93 CDH5 CDKN1A CFB CFD CFI CHST15 CLEC2B COG7 COL10A1 COL11A1 COL14A1 COL15A1 COX7A1 CPE CRK CSRP2 CSTA CSTB
CXCL8 DAAM1 DCN DDX60 DEFB1 DHRS2 DHRS9 DPYSL2 ECM2 EFNA1 EGFL6 EGR3 ELK3 EMP1 F2RL1 FABP4 FABP5 FABP7 FAP FBN1 FEZ1 FGFBP1 FILIP1L FN1 FRMD4B
FRZB FXYD3 FZD6 GLT8D2 GNAI1 GNAS GPM6B GPX1 GUCY1A1 HBEGF HERC5 HERC6 HEY1 HLA-DQA1 HLA-DRB1 HMBOX1 HMOX1 HSPB1 HSPD1 HTR2B IFI16 IFI27 IFI44 IFI44L IFI6
IFIH1 IFIT1 IFIT3 IFNGR1 IGF1 IL1RN IL6R IL6ST INHBA ISG15 ISG20 ISLR ITIH5 ITM2C JAG1 KHDRBS3 KLF2 KLF6 KLHL24 KRT13 KRT14 KRT17 KRT19 KRT5 LAMA2
LAMA4 LHFPL6 LIMS1 LMO2 LPAR6 LPL LYPD1 LYZ MAF MAFB MAGEA3 MAN1A1 MAP1LC3B MAP4K4 MARCKS ME2 MECOM MFAP5 MGP MMD MTUS1 MUC5AC MX1 MX2 MXRA5
MYO1B NCAM1 NFKBIA NPIPB3 NR2F2 NRCAM NUAK1 OAS1 OAS2 OAS3 OASL OPTN P2RY14 PALLD PALMD PARP12 PCDH17 PDGFRL PDZD2 PEBP1 PEG3 PI3 PIGP PLAC8 PLAU
PLCB1 PLLP PLN PLVAP PMAIP1 PPIF PRNP PROM1 PTGIS RAMP1 RANBP9 RARRES1 RARRES2 RBP4 RFC5 RIOX2 RNASET2 RNF144A RNPS1 ROBO1 RSAD2 RTP4 S100A7 S100A8 S100P
SAMD9 SASH1 SAT1 SELE SERPINA5 SERPINB5 SERPINF1 SFRP1 SGCE SLC16A1 SLC19A2 SLC2A10 SLPI SNAI2 SOBP SORBS1 SP100 SP110 SPARC SPARCL1 SPATS2L SPINK1 SPRR1A SPRR1B SPRR3
SRPX TAGLN TF TFPI THBD THBS1 THBS2 TIMP3 TMBIM1 TMEM100 TNFRSF10B TNFSF10 TPPP3 TSPAN7 UBFD1 VCAN VWF WSB2 XAF1 ZFPM2 ZKSCAN1 ZNF706

Down-regulated or lower (247):
ABCA2, ABCC4, ACO1, ACSM3, ACTC1, ADAT1, AGR2, AGRN, AHSP, AKR1C3, ALDH3A2, AMD1, ANP32E, ANXA13, AR, ARHGAP11A, ARHGAP22, ARHGEF18, ARMCX2, ARMCX6, ATP8A1, AUTS2, AZU1, BASP1, BDNF,
BIRC5, BNIP3, BTBD2, CA11, CA12, CAAP1, CACNA2D2, CAMP, CAPG, CBS, CCDC86, CD40, CDC42EP3, CEACAM8, CENPE, CHI3L1, CHST2, CITED1, CKB, CLIC3, CNPY3, COL4A3, COL4A5, COX16, CPB1,
CRISP3, CRYM, CTBP2, CTSW, CTSZ, CXCL9, CYP1B1, DACH1, DDAH1, DDX6, DEPTOR, DGKZ, DHRS11, DMPK, DNMT3B, DPP4, DTWD1, EFHD2, ELP1, EML3, EPHA4, EPHX2, EREG, EXPH5, FAAP100,
FAM117A, FAM13A, FARP1, FBN2, FBP1, FBXO11, FCER1A, FGFR3, FOXM1, FTH1, FXYD2, FZD2, G6PD, GAL, GALC, GALNT10, GBE1, GGT1, GRIA2, GSTT1, HBD, HLA-DQB1, HMG20B, HMGN5, HOXB2,
HP, HPN, IDO1, IGLL1, IGSF1, IL7R, IMPA2, IPO13, IRX5, ITGA3, ITK, JADE1, JCHAIN, KCNK3, KIF11, KIF20A, KLF1, KLK2, KLK3, KRT18, LDOC1, LEF1, LGALS1, LGR4, LIN28A,
LMNB2, LRIG1, LRP2, LTA4H, LTF, LUC7L3, MAN1C1, MAP3K5, MAP7, MGAM, MIF, MLEC, MLLT3, MLPH, MRPL9, MRPS2, MS4A1, MS4A3, MTCL1, MYBL1, MYL4, MZB1, NANOG, NCKIPSD, NECTIN3,
NEFH, NFE2, NPR3, NPY, NRGN, NT5DC2, NTS, NUCB1, OGFOD3, OLFM4, ORC1, P3H2, P4HTM, PAEP, PAK1, PBXIP1, PCP4, PCSK1, PDE4D, PDGFD, PDZK1, PDZK1IP1, PF4, PGGHG, PHLDA2,
PKM, PLAAT3, PLAAT4, PLCB3, PLOD2, POLR2L, PPM1B, PPM1H, PRG2, PRKCSH, PRPF4, PRR16, PRUNE2, PSPH, PXN, QDPR, QPCT, RAB3B, RERE, RNASE2, RPS4Y1, RRS1, RXRA, S100A12, SALL1,
SCGB1D2, SCGB2A1, SCGB2A2, SEL1L3, SERPINE2, SH3BGRL, SHISAL1, SIRT3, SLC17A3, SLC37A4, SLC3A1, SLC47A1, SLC4A4, SLC7A1, SLC7A8, SMYD3, SNCA, SPATA20, SPINK2, SPINT2, SPRED2, SSBP2, SSBP3, STXBP2, TGFB1,
TIMM22, TK1, TLK2, TLN1, TMEM158, TMSB15A, TNC, TNPO1, TPD52L1, TPSAB1, TPSB2, TRIM44, TRMT5, TTC38, USH1C, USP48, VAMP1, VIM, VPREB3, XAB2, YKT6, ZNF580
